# BRD-K45493873

Organism: Homo sapiens
Source: Harmonizome dataset LINCS L1000 CMAP Chemical Perturbation Consensus Signatures
Set type: small molecule perturbation
Association: gene-small molecule associations by differential expression of gene following small molecule perturbation
Measurement: gene expression by L1000 assay

Increased expression (7):
SNAP25 MAMLD1 DNM1L NFATC3 SNAP91 SIRT3 ARHGAP24

Decreased expression (8):
- E2F2 (E2F transcription factor 2)
- NR3C1 (nuclear receptor subfamily 3 group C member 1)
- EPHB2 (EPH receptor B2)
- SMPDL3B (sphingomyelin phosphodiesterase acid like 3B)
- EPHX3 (epoxide hydrolase 3)
- ADO (2-aminoethanethiol dioxygenase)
- ROS1 (ROS proto-oncogene 1, receptor tyrosine kinase)
- SOX1 (SRY-box transcription factor 1)
